Organism: Homo sapiens
Source: Enrichr library LINCS L1000 Chem Pert
Set type: genes differentially expressed after treatment with a drug or compound
Resource: https://clue.io/

Up-regulated or higher (98):
- DPT (dermatopontin)
- HERC5 (HECT and RLD domain containing E3 ubiquitin protein ligase 5)
- CASKIN2 (CASK interacting protein 2)
- KAZN (kazrin, periplakin interacting protein)
- NSUN5 (NOP2/Sun RNA methyltransferase 5)
- TRIM13 (tripartite motif containing 13)
- PRKD3 (protein kinase D3)
- HDAC6 (histone deacetylase 6)
- CA4 (carbonic anhydrase 4)
- MISP (mitotic spindle positioning)
- CAPN10 (calpain 10)
- PKIG (cAMP-dependent protein kinase inhibitor gamma)
- TBC1D1 (TBC1 domain family member 1)
- CASC3 (CASC3 exon junction complex subunit)
- EPS8L1 (EPS8 signaling adaptor L1)
- CD81 (CD81 molecule)
- PPARG (peroxisome proliferator activated receptor gamma)
- CAMSAP2 (calmodulin regulated spectrin associated protein family member 2)
- POLR2K (RNA polymerase II, I and III subunit K)
- HSD17B11 (hydroxysteroid 17-beta dehydrogenase 11)
- GRIK1 (glutamate ionotropic receptor kainate type subunit 1)
- DDX27 (DEAD-box helicase 27)
- FZD9 (frizzled class receptor 9)
- CLN3 (CLN3 lysosomal/endosomal transmembrane protein, battenin)
- PLA2G2E (phospholipase A2 group IIE)
- STK10 (serine/threonine kinase 10)
- NAP1L1 (nucleosome assembly protein 1 like 1)
- ALG12 (ALG12 alpha-1,6-mannosyltransferase)
- KLHL27 (kelch like family member 27)
- DENR (density regulated re-initiation and release factor)
- NNT (nicotinamide nucleotide transhydrogenase)
- ALOX5AP (arachidonate 5-lipoxygenase activating protein)
- CCNA2 (cyclin A2)
- HAUS5 (HAUS augmin like complex subunit 5)
- PLPBP (pyridoxal phosphate binding protein)
- PDE3B (phosphodiesterase 3B)
- GLP2R (glucagon like peptide 2 receptor)
- ZSWIM1 (zinc finger SWIM-type containing 1)
- ENTREP3 (endosomal transmembrane epsin interactor 3)
- CYP3A43 (cytochrome P450 family 3 subfamily A member 43)
- GNAI2 (G protein subunit alpha i2)
- ZWINT (ZW10 interacting kinetochore protein)
- ZNF329 (zinc finger protein 329)
- TBC1D31 (TBC1 domain family member 31)
- TEFM (transcription elongation factor, mitochondrial)
- HLTF (helicase like transcription factor)
- CREB1 (cAMP responsive element binding protein 1)
- ADCY3 (adenylate cyclase 3)
- AFF1 (ALF transcription elongation factor 1)
- ADAP1 (ArfGAP with dual PH domains 1)
- FBXW10B (F-box and WD repeat domain containing 10B)
- KCNMA1 (potassium calcium-activated channel subfamily M alpha 1)
- ELK4 (ETS transcription factor ELK4)
- NRSN2 (neurensin 2)
- FBXO11 (F-box protein 11)
- DST (dystonin)
- COL7A1 (collagen type VII alpha 1 chain)
- BTBD2 (BTB domain containing 2)
- DUSP22 (dual specificity phosphatase 22)
- NPAS2 (neuronal PAS domain protein 2)
- SYNRG (synergin gamma)
- KCNJ5 (potassium inwardly rectifying channel subfamily J member 5)
- ABHD5 (abhydrolase domain containing 5, lysophosphatidic acid acyltransferase)
- HDGFL3 (HDGF like 3)
- BHLHE40 (basic helix-loop-helix family member e40)
- RBM6 (RNA binding motif protein 6)
- ABI2 (abl interactor 2)
- NRTN (neurturin)
- ANKRD12 (ankyrin repeat domain 12)
- OXSM (3-oxoacyl-ACP synthase, mitochondrial)
- FERMT2 (FERM domain containing kindlin 2)
- SHC1 (SHC adaptor protein 1)
- PKP1 (plakophilin 1)
- TAX1BP1 (Tax1 binding protein 1)
- ACAD8 (acyl-CoA dehydrogenase family member 8)
- GPER1 (G protein-coupled estrogen receptor 1)
- APOE (apolipoprotein E)
- EP300 (EP300 lysine acetyltransferase)
- KRT4 (keratin 4)
- IPPK (inositol-pentakisphosphate 2-kinase)
- HHEX (hematopoietically expressed homeobox)
- COX7A2 (cytochrome c oxidase subunit 7A2)
- COMMD4 (COMM domain containing 4)
- ATP6V0E1 (ATPase H+ transporting V0 subunit e1)
- CHIC2 (cysteine rich hydrophobic domain 2)
- CACNA1G (calcium voltage-gated channel subunit alpha1 G)
- PKP3 (plakophilin 3)
- ADM (adrenomedullin)
- NR1H2 (nuclear receptor subfamily 1 group H member 2)
- NPAS1 (neuronal PAS domain protein 1)
- HEBP1 (heme binding protein 1)
- CTF1 (cardiotrophin 1)
- ARHGEF7 (Rho guanine nucleotide exchange factor 7)
- DNAJB2 (DnaJ heat shock protein family (Hsp40) member B2)
- EPS15 (epidermal growth factor receptor pathway substrate 15)
- GYS1 (glycogen synthase 1)
- FBXL6 (F-box and leucine rich repeat protein 6)
- TAF6 (TATA-box binding protein associated factor 6)

Down-regulated or lower (125):
- GRM2 (glutamate metabotropic receptor 2)
- XBP1 (X-box binding protein 1)
- CPS1 (carbamoyl-phosphate synthase 1)
- ZNF862 (zinc finger protein 862)
- NUSAP1 (nucleolar and spindle associated protein 1)
- URI1 (URI1 prefoldin like chaperone)
- APC2 (APC regulator of Wnt signaling pathway 2)
- BAP1 (BRCA1 associated deubiquitinase 1)
- NFATC4 (nuclear factor of activated T cells 4)
- HFE (homeostatic iron regulator)
- AKR1C1 (aldo-keto reductase family 1 member C1)
- EXTL3 (exostosin like glycosyltransferase 3)
- CYP2A6 (cytochrome P450 family 2 subfamily A member 6)
- AFF2 (ALF transcription elongation factor 2)
- DPP6 (dipeptidyl peptidase like 6)
- SMNDC1 (survival motor neuron domain containing 1)
- CHD7 (chromodomain helicase DNA binding protein 7)
- LHCGR (luteinizing hormone/choriogonadotropin receptor)
- LDAH (lipid droplet associated hydrolase)
- CDC73 (cell division cycle 73)
- BTN2A2 (butyrophilin subfamily 2 member A2)
- SLC5A6 (solute carrier family 5 member 6)
- BZW1 (basic leucine zipper and W2 domains 1)
- ACAT2 (acetyl-CoA acetyltransferase 2)
- BTC (betacellulin)
- FBXO9 (F-box protein 9)
- CFLAR (CASP8 and FADD like apoptosis regulator)
- B4GALT7 (beta-1,4-galactosyltransferase 7)
- TIMM9 (translocase of inner mitochondrial membrane 9)
- ASS1 (argininosuccinate synthase 1)
- KAT7 (lysine acetyltransferase 7)
- APOC2 (apolipoprotein C2)
- NOLC1 (nucleolar and coiled-body phosphoprotein 1)
- CHI3L1 (chitinase 3 like 1)
- CADM3 (cell adhesion molecule 3)
- LPGAT1 (lysophosphatidylglycerol acyltransferase 1)
- C11orf71 (chromosome 11 open reading frame 71)
- TSKU (tsukushi, small leucine rich proteoglycan)
- CHI3L2 (chitinase 3 like 2)
- CCL18 (C-C motif chemokine ligand 18)
- ARHGEF2 (Rho/Rac guanine nucleotide exchange factor 2)
- BTD (biotinidase)
- EHMT1 (euchromatic histone lysine methyltransferase 1)
- INSIG1 (insulin induced gene 1)
- EXT2 (exostosin glycosyltransferase 2)
- EED (embryonic ectoderm development)
- SBSPON (somatomedin B and thrombospondin type 1 domain containing)
- PTPN1 (protein tyrosine phosphatase non-receptor type 1)
- ADCY2 (adenylate cyclase 2)
- ANXA11 (annexin A11)
- RETREG2 (reticulophagy regulator family member 2)
- AGFG2 (ArfGAP with FG repeats 2)
- EPO (erythropoietin)
- BCLAF1 (BCL2 associated transcription factor 1)
- CCDC59 (coiled-coil domain containing 59)
- APOOL (apolipoprotein O like)
- KCTD5 (potassium channel tetramerization domain containing 5)
- YJU2 (YJU2 splicing factor homolog)
- ABHD2 (abhydrolase domain containing 2, acylglycerol lipase)
- CCND2 (cyclin D2)
- DRAM1 (DNA damage regulated autophagy modulator 1)
- CTAG2 (cancer/testis antigen 2)
- CCR1 (C-C motif chemokine receptor 1)
- FLNB (filamin B)
- RGS2 (regulator of G protein signaling 2)
- GRTP1 (growth hormone regulated TBC protein 1)
- AKT1 (AKT serine/threonine kinase 1)
- TAFAZZIN (tafazzin, phospholipid-lysophospholipid transacylase)
- SSBP2 (single stranded DNA binding protein 2)
- ARID5B (AT-rich interaction domain 5B)
- HLA-B (major histocompatibility complex, class I, B)
- COBLL1 (cordon-bleu WH2 repeat protein like 1)
- CAPN10 (calpain 10)
- GGTLC2 (gamma-glutamyltransferase light chain 2)
- REX1BD (required for excision 1-B domain containing)
- TNIP1 (TNFAIP3 interacting protein 1)
- CCL5 (C-C motif chemokine ligand 5)
- PLK1 (polo like kinase 1)
- CBFA2T2 (CBFA2/RUNX1 partner transcriptional co-repressor 2)
- MTF2 (metal response element binding transcription factor 2)
- GBP1 (guanylate binding protein 1)
- GDF10 (growth differentiation factor 10)
- EVA1B (eva-1 homolog B)
- KLHL22 (kelch like family member 22)
- DTNA (dystrobrevin alpha)
- AFF3 (ALF transcription elongation factor 3)
- RNMT (RNA guanine-7 methyltransferase)
- STAT5B (signal transducer and activator of transcription 5B)
- POP4 (POP4 ribonuclease P/MRP subunit)
- ARHGDIA (Rho GDP dissociation inhibitor alpha)
- GYG2 (glycogenin 2)
- CABIN1 (calcineurin binding protein 1)
- PSMB10 (proteasome 20S subunit beta 10)
- NOP14-AS1 (NOP14 antisense RNA 1)
- ARF1 (ARF GTPase 1)
- ESS2 (ess-2 spliceosome associated protein)
- BGN (biglycan)
- GFRA2 (GDNF family receptor alpha 2)
- FGF18 (fibroblast growth factor 18)
- FUT6 (fucosyltransferase 6)
- EIF4E2 (eukaryotic translation initiation factor 4E family member 2)
- CNIH1 (cornichon family member 1)
- PIGB (phosphatidylinositol glycan anchor biosynthesis class B)
- COLGALT2 (collagen beta(1-O)galactosyltransferase 2)
- CDKN2D (cyclin dependent kinase inhibitor 2D)
- ALAD (aminolevulinate dehydratase)
- CHST3 (carbohydrate sulfotransferase 3)
- AASS (aminoadipate-semialdehyde synthase)
- PRCP (prolylcarboxypeptidase)
- NTRK2 (neurotrophic receptor tyrosine kinase 2)
- DDX6 (DEAD-box helicase 6)
- CXCR3 (C-X-C motif chemokine receptor 3)
- GNA11 (G protein subunit alpha 11)
- CDC42EP2 (CDC42 effector protein 2)
- CHRNA4 (cholinergic receptor nicotinic alpha 4 subunit)
- AP3D1 (adaptor related protein complex 3 subunit delta 1)
- KLHL23 (kelch like family member 23)
- HMGCS1 (3-hydroxy-3-methylglutaryl-CoA synthase 1)
- CPD (carboxypeptidase D)
- PRY (PTPN13 like Y-linked)
- GRIA3 (glutamate ionotropic receptor AMPA type subunit 3)
- NALF2 (NALCN channel auxiliary factor 2)
- ASPH (aspartate beta-hydroxylase)
- RAI14 (retinoic acid induced 14)
- GAS7 (growth arrest specific 7)

Gene list: CPC005 HA1E 24H-simvastatin-10.0
